Organism: Homo sapiens
Source: ChEA3 benchmark signatures
Content: genes that go up after a single transcription factor is knocked out, knocked down or overexpressed (GEO study)

Genes (419):
ABCD1 ACIN1 ACKR3 ACSL3 ACTB ACTG1 ADAR ADNP AHSA1 ALDOA ANKFY1 ANKRD52 ANP32B ANXA2 ANXA9 AP2M1 APP APPBP2 ARF3 ARF6 ARHGDIA ARL6IP1 ARNT2 ARPP19 ATAD2
ATP1A1 ATP2A3 ATP5F1E ATP6AP1 ATP6V0E1 ATXN7L3B AVL9 B2M BAG3 BAG6 BAMBI BCAP31 BCAS2 BRD2 BRWD1 BST2 CA12 CACNG4 CALCOCO2 CALM1 CALM2 CALR CANX CAP1 CAPNS1
CASP7 CBX3 CCNB1 CCND1 CCT2 CCT4 CCT5 CCT6A CD9 CDC25B CDC42SE1 CDK1 CDV3 CELSR2 CFL1 CLDN4 CLDN7 CLIC1 CLTC COX6C CPT1A CRABP2 CSE1L CSNK1A1 CSRP1
CTNNA1 CTSA CTSD CYTH2 DAZAP2 DCAF7 DCP2 DCPH1 DDR1 DDX24 DDX3X DDX5 DDX60 DDX60L DERL1 DHCR24 DHCR7 DHRS2 DHX9 DLG5 DNAJA1 DNAJB1 DSTN DTX3L DYNLL2
ECE1 EIF1 EIF4G2 EIF5 ENSA ENTPD6 ERGIC3 ERMP1 ERP29 ESR1 EZR FAM217B FANCI FEN1 FMR1 FTH1 FTL FUS FXYD3 FZR1 G6PD GABARAP GALNT6 GDI1 GDI2
GNA13 GNAS GNB1 GRINA GRN GSE1 H1-0 H2AZ1 H2BC12 H3-3A H3-3B H4C15 HEATR6 HELZ2 HERC6 HLA-A HLA-C HLA-E HMGB2 HMGCR HMGCS1 HMGN2 HNRNPA2B1 HNRNPA3 HNRNPAB
HNRNPF HNRNPH1 HNRNPK HNRNPL HNRNPU HSP90AA1 HSP90AB1 HSP90B1 HSPA1A HSPA1B HSPA5 HSPA8 HSPA9 HSPB1 HSPB8 HSPH1 IDI1 IDS IER3 IFI27 IFI35 IFI44L IFI6 IFIH1 IFIT1
IFIT2 IFIT3 IFIT5 IFITM1 IFITM3 IRF9 ISG15 JPT1 JPT2 JUP KIF1C KLC1 KPNA2 KPNB1 KRT8 L1CAM LAD1 LAP3 LARP1 LDLR LGALS3BP LLGL2 LMNB1 LPCAT1 LSM14B
LSS LY6E MACROH2A1 MAPK3 MAPK6 MAPRE1 MBOAT7 MCM4 MINK1 MKNK2 MORF4L1 MORF4L2 MPRIP MRPL36 MSMO1 MT-ATP6 MT-CO2 MT-CO3 MT-CYB MT-ND2 MT-ND3 MT-ND4 MT-ND5 MTMR4 MTRNR2L12
MTRNR2L8 MYBL2 MYD88 MYH7B MYL12A MYL12B MYLIP NECTIN2 NELFCD NEU1 NHERF1 NHSL3 NPEPPS NPM1 NPTN NQO1 NRBP1 NUCB1 NUCLEOLIN OAS1 OAS2 OAS3 OCLN OGFR P4HB
PAPSS2 PARD6B PARP10 PARP12 PARP14 PARP9 PCBP1 PCBP2 PCLAF PCNA PDCD4 PDIA6 PFKP PFN1 PI4KB PIAS3 PLSCR1 PML PNPT1 POLR2A PPDPF PPIA PPM1G PRC1 PRDX1
PRPF6 PRR13 PRSS8 PSMA3 PSMA5 PSMA6 PSMD12 PSMD6 PSME1 PSME2 PTGES3 PTP4A1 PUF60 RAB11A RAB1B RAD21 RAD23B RANGAP1 RAP1B RAP2C RBCK1 RBM39 RBMX RCC2 RHOB
RIGI RNASE12 RNF114 RNF213 RPL28 RPN1 RPN2 RPS6KB1 RRBP1 RRM2 S100A10 S1PR3 SACK1H SAMD9 SAMHD1 SCAMP2 SEC61A1 SEMA4C SERPINH1 SET SETD5 SF3B1 SF3B2 SFPQ SFXN1
SHISA5 SLC22A5 SLC25A5 SLC3A2 SLC44A2 SLC7A5 SMARCA5 SMARCD2 SMC4 SMG1 SNX5 SOD1 SP100 SP110 SPINT2 SPTSSA SPTSSB SQLE SQSTM1 SREBF1 SREBF2 SRSF1 SRSF2 SRSF3 ST3GAL1
STARD10 STAT1 STAT2 STIP1 STMN1 STOM SUCO SUPT16H SYNGR2 TACC2 TACSTD2 TAPBP TBC1D9 TBCB TDRD7 TECR TENT5A TENT5C TFF1 TIMP2 TK1 TLK2 TMBIM6 TMED9 TMEM132A
TMOD3 TMPO TMSB10 TOP1 TOP2A TPD52 TPD52L1 TPD52L2 TPM3 TPX2 TRIB2 TRIB3 TRIM14 TRIM25 TRIM28 TRIM37 TRIM56 TUBA1A TUBA1B TUBA1C TUBB2A TUBB3 TUBB4B TXNIP TXNRD1
UBA52 UBB UBC UBE2D3 UBE2L6 UBE2V1 UGCG USP18 VAMP8 XAF1 XBP1P1 XRCC6 YWHAB YWHAE YWHAG YWHAH YWHAQ ZC3HAV1 ZNFX1

Experiment: PRRX1 SIRNA MCF7 HUMAN GSE79586 RNASEQ UP
